# LIN7A

Organism: Homo sapiens
Source: Harmonizome dataset CM4AI KOLF21J CRISPRi Gene Perturbation Atlas
Set type: gene perturbation
Association: gene-gene perturbation associations by differential expression of gene A following perturbation of gene B
Measurement: gene expression by RNA-seq

lin-7 homolog A (C. elegans).  (NCBI Entrez Gene Database, 8825)

Increased expression (217):
PRB1, MILR1, HES3, TNNT3, HORMAD2, RRAD, AZGP1, PDZD9, SH2D6, AADACL4, LRRC52, PCDHB8, PCDHB4, PDYN, RAET1E, NDRG1, LAPTM5, RNF17, CHADL, FGF21, COLEC10, SLC26A9, FBXL8, NXPH3, HBA1,
KCNJ9, C1orf141, TDRD6, TDRD9, MS4A18, DLX4, ANKK1, SOWAHB, GMNC, SHE, ATOH8, PCDH8, PTGER2, SFTPB, OLIG1, OLIG3, LILRB3, BATF, OPRL1, SSTR5, TNFSF10, GPR21, MYOM3, TRIM77, TAS2R19,
OR56B2, DNAI7, ERVW-1, GIPC3, MGAM, JADE3, PDF, LMNTD1, PAPOLB, MYPN, HSPA6, GK3, PLAAT2, MPIG6B, CIMIP2C, THSD8, IRF2-DT, H3C13, H4C12, SMIM31, EZHIP, TUBB8B, PPDPFL, DEFB131B, C1QA,
HTR3E, MIP, BHLHA9, TLR7, OVOL3, UROC1, CLDN2, TUBA3D, DMP1, KLHL30, PCDHA8, SLC9A3, SLC12A3, UTS2, ARL14EPL, SDR16C5, LTF, DLK1, WDR93, ROPN1, TAS1R1, STARD6, PTH, SASH3, PCDHA3,
PCDHGB4, CALHM1, TRADD, TAF7L, CLEC4C, IL36R, RANBP3L, PCDHGA8, SERPINA9, IL1B, PRM1, KLHL41, EREG, IGFBP1, MR1, SMKR1, RGS11, RGSL1, SPANXD, BTNL2, KLF1, CHI3L2, CYP26B1, NKX6-3, FAIM2,
OR8J1, CNR2, TTC22, SMPD1, EIF4E1B, SIDT1, NLRP14, SCNN1D, CHRNA6, RGCC, CER1, THBD, LRRK2, TTC16, IGF2, KLK2, SIRPG, CHRNA1, UFSP1, GNG8, RTN4RL1, NLRP3, SOX30, ITIH2, ANGPTL5,
TAS2R46, SHBG, PF4V1, TEX36, GRAP2, ICAM2, ANKRD30B, LGALS12, HMX1, MYL4, TNFSF4, SLC22A7, STEAP4, FAM9B, DDX53, FGF6, DHRS9, TNMD, KCNJ15, PXT1, ALOX5AP, ECM1, RUFY4, KPNA7, PDCD1,
HSPB7, SLITRK6, CYBB, CMPK2, APPL1, CCK, ZNF250, SERPINI2, GNG4, MPP1, TMX3, RUNDC3A, TRIM34, APBA1, PARD6B, GRM3, ITGB8, ITGAL, PIRT, OSBPL3, SACS, GIGYF2, JRK, CYGB, TRABD2B,
ZNF506, RASGEF1A, ODAD1, KRAS, CHD3, TRIP6, PHLDA1, OIP5, NPLOC4, TTC23, STIL, HK1, SENP6, ACOX2, PLPP3, TSPO, OOEP

Decreased expression (122):
ETV3, FBLN7, TNFSF13, LMO2, SLC24A5, ZNF382, OSGIN1, CD160, PAG1, ZFP57, ALAS2, NUDT16L1, SYCE3, ZNF879, OVCH2, ZBTB42, PFKFB1, SPHK1, SNAI2, RCN1, CCR10, NCCRP1, TRAF3IP3, HEATR9, SLC46A2,
AKR7L, SLC35D3, HAPLN2, TACR2, ATP6V1G2, CMKLR1, HPS6, GPRASP3, SMIM43, SMIM45, CCDC170, CRYBA4, NTF4, LYG1, WDR88, ADAM7, CRYAB, FER1L5, NCAN, ATP13A4, SOX21, GRIN3B, LIME1, PDGFRB, RMP64,
FBXW12, EPS15, TMEM144, RPL14, ARHGEF1, MCM3, TSLIG1, POLR2I, NREP, CTSL, MPZ, FBP1, KISS1R, PRRC2B, C1orf174, STX5, KIF22, STX10, TLK2, PSMB2, RGS17, CPN1, SEC31B, ADIPOR1, EPS15L1,
KCNH4, PCDHGA12, C1QTNF1, SAAL1, LRRC26, CCT7, SENP2, PLAAT1, SVBP, ZNF426, MYH2, SOX7, COL18A1, NID1, NSUN3, LRRC75A, SIVA1, RPL37A, PBX1, DHX30, MCM4, ALKBH6, KDELR2, MGARP, HPCA,
LRRC39, HINFP, CRCP, ERP44, ZMYND19, ST3GAL6, RPL12, MRM1, ZNF561, RNF19B, MCMBP, IVNS1ABP, PIN4, ROBO3, ADORA2A, TSPAN11, LRRIQ1, CHD5, ARHGAP18, ANKRD9, ARL4A, TOR2A
